Organism: Homo sapiens
Source: Harmonizome dataset Carcinogenome Chemical Perturbation Carcinogenicity Signatures
Set type: small molecule perturbation
Association: gene-small molecule perturbation associations by differential expression of gene following small molecule perturbation
Measurement: gene expression by L1000 assay

Increased expression (11):
MAPKAPK5, TBX2, IKBKE, AXIN1, NOSIP, GRB10, DENND2D, ABL1, FOS, DDX54, IGFBP3

Decreased expression (4):
- COG2 (component of oligomeric golgi complex 2)
- MTERF3 (mitochondrial transcription termination factor 3)
- PSRC1 (proline and serine rich coiled-coil 1)
- PPP2R3C (protein phosphatase 2 regulatory subunit B''gamma)

Gene set: CRCGN015_MCF10A.TP53.M_24H:N12
tetranitromethane 11.26 um perturbation at 24 h in MCF10A.TP53.M (Carcinogenome)
